Organism: Homo sapiens
Source: Harmonizome dataset Carcinogenome Chemical Perturbation Carcinogenicity Signatures
Set type: small molecule perturbation
Association: gene-small molecule perturbation associations by differential expression of gene following small molecule perturbation
Measurement: gene expression by L1000 assay

Increased expression (31):
CIAO3 UBQLN2 STIMATE CXCL2 ANO1 GPER1 MAP7 ZNF589 LAGE3 EPHA3 NUDT9 PMM2 CD40 GATA2 SOCS2 HLA-DRA VGLL4 IKZF1 DMTF1 NRTN YTHDF1 COPS7A LPAR2 TRAM2 RBBP7
KLHL9 BACE2 RRAGA ADPRH HTR3A ABI3BP

Decreased expression (22):
- LDHD (lactate dehydrogenase D)
- HERPUD1 (homocysteine inducible ER protein with ubiquitin like domain 1)
- SCAND1 (SCAN domain containing 1)
- LAP3 (leucine aminopeptidase 3)
- ST6GALNAC2 (ST6 N-acetylgalactosaminide alpha-2,6-sialyltransferase 2)
- TWF2 (twinfilin actin binding protein 2)
- GOLT1B (golgi transport 1B)
- FGFR4 (fibroblast growth factor receptor 4)
- PEG10 (paternally expressed 10)
- CASP7 (caspase 7)
- CCNB2 (cyclin B2)
- TIMM9 (translocase of inner mitochondrial membrane 9)
- PGM1 (phosphoglucomutase 1)
- EIF5 (eukaryotic translation initiation factor 5)
- OXA1L (OXA1L mitochondrial inner membrane insertase)
- ACAA1 (acetyl-CoA acyltransferase 1)
- GIPC1 (GIPC PDZ domain containing family member 1)
- RFC2 (replication factor C subunit 2)
- NMRK1 (nicotinamide riboside kinase 1)
- RBM34 (RNA binding motif protein 34)
- NRIP1 (nuclear receptor interacting protein 1)
- RNF167 (ring finger protein 167)

Gene set: CRCGN014_HEPG2_24H:A12
phenylephrine 40.8 um perturbation at 24 h in HEPG2 (Carcinogenome)
